CPC013 HT29 6H-btb06091sc-10.0
Homo sapiens, Enrichr library LINCS L1000 Chem Pert

Set type: genes differentially expressed after treatment with a drug or compound
Resource: https://clue.io/

Up-regulated or higher (30):
AASS, AGBL5, ALDOB, APOA1, BBS4, CCKAR, CCR9, CDHR1, CEP135, CR2, CRBN, DICER1, ERLIN1, GULP1, HEBP1, HLF, HLTF, HSP90B1, LHPP, LYRM1, MBNL2, NOTCH1, NR0B1, POLD4, PTK2B,
RITA1, SH3BP5, SYNGR3, TMEM258, ZNF586

Down-regulated or lower (24):
ALOX5AP, ARID5B, BTBD7, CD47, CLEC1B, DGCR6L, DPM3, GCLC, GFPT1, H2BC8, JUN, KCNJ16, MAPKAPK2, MTCL1, NOS3, PPIA, PTPRF, SMAD3, SPAG7, SYNRG, TMEM161A, UBR5, ZNF821, ZNF83
